Organism: Homo sapiens
Source: Enrichr library RNAseq Automatic GEO Signatures Human
Set type: genes differentially expressed between conditions of a GEO RNA-seq study

Up-regulated or higher (250):
ABCA13, ABCG2, ABRACL, ACTN3, ADAMTS18, ADAMTS19, ADRA1B, ADRA2A, AGR2, AJAP1, AKAP19, ALPL, ANGPTL6, ARHGAP22, ARHGAP8, ARHGEF38, BBOX1, BIRC5, BMP10, BMP4, BRCA2, BRME1, C19orf33, C1orf74, C8orf34,
CALB1, CD24, CDC42BPG, CDCA3, CDH1, CDH23, CEACAM6, CENPH, CENPL, CGB2, CHEK2, CHRM4, CIT, CLDN4, CLDN7, CLEC11A, CNTNAP4, COL17A1, COL25A1, COL6A6, CPA4, CST6, CTAGE9, CXCL14, CYP24A1,
CYP2S1, DACT2, DEPDC1, DEPDC1B, DHRS9, DLK1, DLX3, DUX4, EHF, ELF5, EPCAM, EPHA1, EPS8L1, EPS8L2, ESRP1, FAM90A1, FANCD2, FBXL21P, FBXO5, FOXA1, FUT1, GABRP, GALNT3, GJA5, GPA33,
GPR139, GPR87, GRHL1, GRHL2, GRIN2A, GRIN2C, GTSE1, H2AC13, H2AC14, H2AC21, H3C7, H4C9, HABP2, HCAR2, HFE, HGF, HHIP, HLX, HMGCS2, HOXA1, HOXD4, HS6ST3, HSD11B1, IFNLR1, IGFBP5,
IL9, INAVA, IQGAP2, IRF6, ITGB4, ITGB6, ITGBL1, ITIH5, KANK4, KCNA1, KCNJ2, KCNK2, KCNMA1, KIF11, KIF14, KIF22, KRT17, KRT6A, KRT7, KRTAP4-12, KRTAP4-7, L1TD1, LCP1, LHX2, LIM2,
LIPA, LPAR6, LRATD1, LRRK2, MAL, MAL2, MAOA, MAP7, MCHR2, MET, MKI67, MMP9, MPZL2, MYCL, MYH14, MYLK, MYO7A, NCAPG, NEFM, NGF, NOTCH4, NPY2R, NR1H4, NR2F2, NR5A2,
NRG2, NRXN1, NUSAP1, OLFML3, OPTC, OR10G7, OR11H1, OR2M7, OTUD7A, OVOL1, OVOL2, PCDH11Y, PDCL, PER3, PEX16, PIK3C2G, PPFIA2, PPL, PRAMEF25, PROC, PRSS8, RAB39A, RDM1, RFC3, RGS7BP,
RIPOR3, RNF128, ROBO2, RP11-29H23.6, RP11-432B6.3, RP5-862P8.2, RPS4Y2, RUMY1, S100A9, SACK1B, SAMD11, SCARA3, SCGN, SDC1, SEMA3D, SEMA3F, SFRP1, SFTPB, SGCD, SGO1, SGO2, SKA3, SLC19A3, SLC25A22, SLC26A5,
SMOC1, SNCG, SNX5, SOSTDC1, SOX13, SPINT1, SPMIP5, SPNS2, SPRR2D, SPTLC3, SST, ST14, ST6GALNAC2, SYTL1, TACC3, TACSTD2, TCERG1L, TENM1, TFAP2A, TFAP2C, THRB, THSD7B, TMEM191A, TMEM45B, TMPRSS4,
TNFSF15, TNNT3, TNS4, TP63, TRIM16L, TRIM29, TRIM43CP, TRIM64, TUBA4A, TWF1, TWIST1, UGT2B17, USH1C, USP17L10, VGLL1, VSNL1, VTCN1, WDR54, WNT16, WNT4, YBEY, ZIC1, ZIC4, ZNF732, ZNF750

Down-regulated or lower (249):
ABHD18, ABLIM1, AC013461.1, AC096949.1, ACOT11, ACOX3, ACTA1, ACTA2, ACTC1, ACTN2, ADAM19, ADAM28, AKAP6, ALPK2, ALPK3, AMPD3, ANTXR2, ANXA8L1, ARG2, ARHGAP31, ASPG, ATAD1, ATP1A1, C1orf105, CAB39L,
CACNA1C, CACNG7, CAMK2D, CAP2, CAPN14, CAPN3, CASQ1, CASQ2, CASZ1, CD59, CHCHD10, CHI3L1, CKM, CKMT2, CNN1, COL4A1, COL4A2, COL5A1, CORIN, COX5A, COX7A1, CPEB4, CRYAB, CRYBG3, CSRP3,
CTNNA3, CTSB, CXCL1, CYB5R1, CYP26C1, CYP2J2, DDC, DGKD, DLAT, DMPK, DNAJA4, DNAJB5, DOT1L, DYSF, EEF1A2, EGF, EMILIN2, ENO2, ENO3, ENTREP1, ETV5, FAM153A, FAM47E-STBD1, FAM78A, FAP,
FBN2, FHL2, FILIP1, FN3K, FRMD3, FXYD1, GCOM1, GMPR, GPAT3, GPI, GPR155, HACD1, HAPLN1, HDAC9, HK1, HRC, HSPB2-C11orf52, HSPB3, HSPB8, IDH3A, IDH3B, IER3, IGFBP3, IL13RA2, IL32,
IL33R, ITGA11, ITSN2, KANSL3, KCNQ1, KCNQ5, KIFAP3, KLHL24, LAMA4, LBP, LIMK2, LIMS2, LMO7, LMOD2, LRIG1, LRRC49, LTBP1, MAB21L2, MAF1, MAN1C1, MAOB, MAP4, MCAM, MFN2, MIXL1,
MLIP, MLYCD, MRAS, MRPL12, MTUS2, MXI1, MYBPC3, MYH6, MYH7, MYL2, MYL3, MYL4, MYL7, MYLK3, MYOF, MYOM1, MYOZ2, NDRG2, NDRG4, NDUFA1, NDUFA9, NEXN, NOD1, NOX4, NPPB,
NUDT10, NUDT4, ORMDL3, PALM2AKAP2, PCDH8, PCDHGC3, PDHA1, PDLIM5, PFKP, PGK1, PHACTR1, PHLDB2, PICALM, PIP5K1B, PKP2, PLIN2, PLN, POPDC1, POPDC2, PPARGC1A, PPIC, PPM1K, PPP1R3B, PPP2R3A, PRRX1,
PTGS2, PTPRZ1, PYGM, RAB12, RASGRP3, RASL11B, RBPMS, RBPMS2, RCSD1, RETREG1, RHOBTB3, RNF115, S1PR1, SAP18, SCG2, SGCA, SH3GL3, SH3PXD2A, SIRPA, SLC18A2, SLC1A2, SLC25A3, SLC25A4, SLC46A3, SLC8A1,
SLMAP, SNTA1, SORBS2, SORT1, SOX5, SOX6, SP6, SRI, SRPK3, SSTR1, ST3GAL1, ST3GAL6, SYNJ2, SYPL2, SYT11, TAFA4, TAGLN, TBC1D9, TBX20, TCAP, TENT5A, TESC, TGM2, TIMP3, TMEM176A,
TMEM47, TMOD1, TNFAIP6, TNNC1, TNNI3, TNNT2, TPM1, TRDN, TRIB1, TRIM55, TSPAN9, TTN, UBXN2A, UGP2, ULK1, UNC45B, VCAM1, VLDLR, VWC2, WBP2, XIRP1, XPO4, YPEL2, YWHAG

Set: Retinoic Acid Non-Treated Hipscs GSE112695 1
Study: GSE112695
